WARS1
Homo sapiens, Harmonizome dataset LINCS L1000 CMAP CRISPR Knockout Consensus Signatures

tryptophanyl-tRNA synthetase 1 (NCBI Entrez Gene Database, 7453)

Link: https://ncbi.nlm.nih.gov/gene/7453
Set type: gene perturbation
Association: gene-gene associations by differential expression of gene A following perturbation of gene B
Measurement: gene expression by L1000 assay

Increased expression (250):
MEF2C CEACAM5 JCHAIN CXCL14 TLCD3A TNNT1 COQ8A CARMIL1 TCF4 MAP7 HEPH CD200 TPD52 MYBPC1 RTN2 NID2 ACTA1 NLRP2 HSPA2 TTN MYL1 CLIC5 SIK1 ZFP36L2 CXCL13
KLHL41 SIRT3 CDH17 TNNC1 PDCD4 CKM TNNC2 GJA1 FZD5 ID3 MCM6 CHST15 TYMS SLN CCN2 DEPTOR ID1 CSRP3 SERPINB9 H1-10 S100A7 EFEMP1 MYL2 PCDH9 ADRA2A
CLTB PIP5K1B ENO3 RAPGEF2 UBE2C PTCH1 KIF20A FRZB MTUS1 CELSR1 TPM2 EDEM1 NMU TPM3 AFF1 TNNI1 ATP1B3 EAF2 MB MYL11 HPGD PDLIM5 PMP22 KCNN4 ECI2
PCNA JPT1 SLCO4A1 MYOT SYNPO NDNF PLK1 PDGFD PCNT MYB GOLM1 FOXN3 INSR MYO1D XIC ATP2A1 MUC5B CSF2RB EGLN3 TLE4 ENPP2 SLC25A46 LAMA5 CEP68 EFHD1
TFF1 CXCL12 IARS2 DPYSL3 ACTC1 ANOS1 RYR1 SLC16A1 MAP3K5 TBC1D4 IMPDH2 OLFML1 CCNB1 COL4A3 SMPX CHGB POLE2 MAP2K6 TEAD4 FBXW7 MARCKSL1 DMD STOM SPINT2 SERPINI1
PRKCQ PLS1 PYGM ARHGEF10 COL5A2 HLTF PCSK6 MATN2 GTF2E1 MYH2 FAR2 CELF2 MAF POU2AF1 AHNAK2 NXN CENPF COL10A1 NDRG1 XPO1 EEF1A2 SLC12A2 USP32P2 RASA4 KLK10
ECPAS MBD1 IRF8 ACTN2 RAPGEF5 TCTA TM4SF1 GALNT2 ALDH5A1 NFIB CHKB NUSAP1 CDKN1C DCP2 GARRE1 MALL TBL1XR1 TNFRSF17 HSPG2 COMP MARCKS TGFBI TPX2 CXCL9 RBM47
CD38 CRIP1 LZTFL1 HNRNPU ASPM HNRNPD PI3 FCGBP SRC RAB40B LXN KLF11 MYH10 IMPA2 PDGFRA SASH1 LSM5 BUB3 TDP1 CEACAM6 VAMP8 JAG2 PLCL1 DLK1 ANK2
SEMA4D LAMC1 SLAMF7 MPDZ GALNT7 VCAM1 DPYSL2 MCM5 DOCK9 TOX3 COL4A2 MYH3 JAM3 DIO2 PBX3 C1QTNF3 MTCL1 MSANTD2 HMGB2 SNHG14 GUCY2C UGT2B17 LONP2 CD55 FABP5
TRIM28 TIAM1 TFF3 SCD BRD3 KIF11 KNTC1 EPYC IGFBP6 SET ANGPTL2 OLFML2B AMPD1 ALAD LAPTM4B CLC LY75 VCL TNS3 ATP5F1B GAB2 CAPN3 YWHAQ NDUFS2 HSD17B8

Decreased expression (249):
DHRS2, CES1, HP, ALB, KRT19, BEX1, ABHD6, CCL20, AKR1C2, SERPINA1, ORM1, CXCL8, NIBAN1, SERPINA3, G6PD, FRS2, RB1, SNAP25, MMP7, PTN, RPS4Y1, LINC00623, PRR7, TLR4, POLR2D,
CX3CR1, TACSTD2, LYPD1, PLAAT4, APOA1, AKR1C1, APOB, AMBP, ZNF91, CLU, S100A11, EIF5A, APOA2, KRT5, GBA1LP, KRT15, ASGR2, AHSG, DHDDS, LCN2, GPC3, KRT23, APOH, PMM2, VTCN1,
KYNU, EREG, AZGP1, CRP, TNFRSF12A, S100A2, SERPINB2, IFITM3, WFDC2, DEFB1, F3, CST3, PENK, ADAM9, KCTD12, WLS, NBPF10, LRRC17, CSTA, AFP, SMURF2, PGC, EPS8, IL6, CPB2,
CNTN1, APOC3, PRDX2, PHLDA1, ATP1A1, MLF2, ALDH3B2, PFN2, ASGR1, LPAR6, NPM3, TGIF1, S100A4, CFB, C3AR1, DDIT3, SERPIND1, RNF167, ATP6V0E2, SYT11, KLF9, PAH, FN1, IFI44L, RTN1,
STEAP1, SERPINA7, BTF3P11, DCBLD2, MAOA, ITIH2, SFN, IQGAP2, TRAF4, FTH1, AKR1C3, LTBP1, IFI6, PDZK1, SCGB1A1, CD99, CYP2E1, G0S2, DUSP6, PRNP, FNDC3A, SAA4, ENC1, PIK3R1, UGT2A3,
SMAD5, TMT1A, E2F2, TRIB3, RAP1GAP, ANPEP, SELENOP, P2RX5, SERPINC1, SPTSSA, GLIPR1, PEA15, PDGFC, PPP1R7, PCP4, MEIS1, ACSL4, TMEM158, TRIM13, HSPA1A, PTGER3, GPR65, TIMP1, CSNK1D, SALL1,
IFI44, ELOVL2, AHR, FOXC1, ITM2B, TUBB2A, PLCB1, ARG1, C4BPA, CASP4, EPHX1, IL17RB, NPTN, PSMF1, PIPOX, ACD, KRT14, ATP2B2, GADD45A, LGALS3, RCBTB2, LTF, FGF14, RARRES2, STC2,
HLA-A, HPD, MT1E, IGFBP1, RIPOR2, ALDH1L1, ARHGEF40, TSPYL2, ZBTB16, UGT2B4, CACNA1A, DNAJC3, HAS1, IFI16, PELO, MT3, ACSL1, NHS, LARP6, TNFAIP6, MAMLD1, SC5D, APMAP, ITIH1, NUCB2,
DAP, PTPRG, MDM2, FMO3, TAGLN2, FGGY, ALAS2, TFPI2, PPP1R1A, SV2B, GSR, SPINK1, DDA1, JMJD6, KRT13, SP140L, KCNAB1, WASL, GABRP, MYL12B, KLRB1, COPS7A, PHC2, LSP1, CIB1,
CD44, RP2, APOBEC3G, DNAJA3, HLA-DPA1, CPVL, ALDH8A1, SECTM1, SLC2A2, CASP2, DYNLT1, YRDC, CTBS, ITGAE, MSRA, AFF4, ADH1A, SERPINA5, RAB5C, FGG, GNAO1, TSC22D1, DPYS, PLEKHB1
